# CPC016 HEPG2 6H-wiskostatin-10.0

Organism: Homo sapiens
Source: Enrichr library LINCS L1000 Chem Pert
Set type: genes differentially expressed after treatment with a drug or compound
Resource: https://clue.io/

Up-regulated or higher (38):
CDK2, CBFA2T2, COMMD4, EAF2, PYGL, ARHGAP28, BHMT2, CASKIN2, ADH5, ASGR2, GNB5, DSG2, APOE, FGA, EBP, BATF, ICAM3, CA12, JMJD6, CNOT6, TOP2A, NAXD, LOXL1, FRMPD1, CHRDL1,
CDK1, ADGRE5, C2orf68, CACYBP, MAP7D1, DNAJC9, CLEC4A, CR2, AFM, ADAMTS8, CDC25B, GUK1, COL4A3

Down-regulated or lower (32):
- CPOX (coproporphyrinogen oxidase)
- FAM149B1 (family with sequence similarity 149 member B1)
- NOP14-AS1 (NOP14 antisense RNA 1)
- CCDC40 (coiled-coil domain 40 molecular ruler complex subunit)
- DTNA (dystrobrevin alpha)
- AURKA (aurora kinase A)
- DRAM1 (DNA damage regulated autophagy modulator 1)
- BAHCC1 (BAH domain and coiled-coil containing 1)
- CARMIL1 (capping protein regulator and myosin 1 linker 1)
- CDC40 (cell division cycle 40)
- CA4 (carbonic anhydrase 4)
- CENPS (centromere protein S)
- CPNE6 (copine 6)
- CTNNAL1 (catenin alpha like 1)
- CDX1 (caudal type homeobox 1)
- ITGA2B (integrin subunit alpha 2b)
- MAP3K3 (mitogen-activated protein kinase kinase kinase 3)
- TP53BP2 (tumor protein p53 binding protein 2)
- SH3BP5 (SH3 domain binding protein 5)
- NALF1 (NALCN channel auxiliary factor 1)
- MIS18A (MIS18 kinetochore protein A)
- FAM234B (family with sequence similarity 234 member B)
- CACNA1I (calcium voltage-gated channel subunit alpha1 I)
- DKK3 (dickkopf Wnt signaling pathway inhibitor 3)
- DICER1 (dicer 1, ribonuclease III)
- DPY19L2P2 (DPY19L2 pseudogene 2)
- FAM153A (family with sequence similarity 153 member A)
- CTRB2 (chymotrypsinogen B2)
- CHD8 (chromodomain helicase DNA binding protein 8)
- AGL (amylo-alpha-1,6-glucosidase and 4-alpha-glucanotransferase)
- HAVCR1 (hepatitis A virus cellular receptor 1)
- HDAC6 (histone deacetylase 6)
